# Rifamycin-Sv

Organism: Homo sapiens
Source: Enrichr library LINCS L1000 Chem Pert Consensus Sigs
Set type: genes differentially expressed after treatment with a drug or compound
Resource: https://maayanlab.cloud/sigcom-lincs/#/Download

Up-regulated or higher (244):
ADGRG6, ACOX2, CD38, NQO2, TSPAN5, ECHDC2, KIF20A, MAOA, RAD23B, AKR1C1, PPP1R11, DPM3, RBPMS, PIK3R1, LDLRAD4, FGR, CLCA2, HLF, STC1, ORM1, ESR1, ERAP2, JUND, PAGE4, KYNU,
WDR45, ZNF264, HS3ST3A1, FGB, HOXC10, MAGEA3, NR1D2, NR1H2, NDUFA3, AKR1C2, CCDC69, AOX1, NOP53, NAP1L2, VWA8, G6PD, APBB2, PPP3CB, AKR1C3, ST6GAL1, GLUL, S100A12, CIAO3, VSNL1, NDNF,
CCDC81, AP2B1, CA2, NUCB1, YPEL5, RARRES1, ALDH5A1, ENO2, RASGRP1, SGMS1, TFPI2, NEK2, FMO3, STK26, NLGN4X, SLC6A15, PRPF8, MAGEA12, RAPGEFL1, FAXDC2, ARL4A, CDS1, DUOX1, SSX2IP, PAEP,
S100A9, MARK4, NACC2, PTTG1, FOSB, CEBPB, WFDC1, TRIM28, FXYD3, EPS8L1, CALCOCO2, SORL1, TBC1D1, ZNF281, FOXD1, DYNLT3, BTBD3, S100A14, LOX, DUSP11, FGG, HUWE1, CDKN2C, IGLL1, SFTPA2,
UBQLN2, DIPK1A, ENPP1, APOA2, FHOD3, CRYM, NKX2-1, SERPINB6, KLF5, FHL1, STARD5, TMEM185B, RGCC, FCER1A, BLVRB, PRSS12, CRTAM, CREB3L2, PPL, CCL18, RNF41, FN1, CLDN8, ZNF331, CTDSPL,
GPSM2, KCNAB1, PTGIS, ADH1B, SEMA3C, ZNF277, PIR, E2F2, LSM7, MSMB, FCN1, SCD5, ANXA9, PLCB4, SLPI, F5, INPP4B, ERAL1, PDZK1, ATP1A1, VTN, AKAP12, SRR, EIF1AY, KLF9,
S100A2, PGC, NME4, PID1, C2CD2, S100A8, SLC37A4, RRAD, TBL3, EZR, GABRP, CDC42, APOA1, S100A7, ERBB4, TUBB2A, ACSM3, SERPINA1, TKT, FMO5, MRPS2, CRISP3, CYP4B1, PIP5K1B, MAGEA6,
CEACAM8, CEACAM6, MID1IP1, SMAD5, UBXN7, UBE2S, NLRP2, CAPN2, RIPK4, ZFP36L2, HP, CAMP, SMYD3, REEP1, FKBP1B, ANOS1, STEAP3, ZNF586, AHCYL1, CDC20, SLC26A2, SFN, KRT15, GSTP1, RIMS3,
ANXA1, HSPBP1, CDH18, ZNF580, AFP, HSD17B11, OSR2, AQP1, EXPH5, TGM2, CST6, CCDC86, RPS4Y1, DEPTOR, APOM, SCGB2A1, EPS8, CLIC3, OPHN1, GNAL, PRR15L, PLAC8, ST6GALNAC2, CADPS2, NSDHL,
SNCA, KRAS, CCL20, SDC1, APOB, ADAM22, PRMT1, PSTPIP2, SFRP1, SCGB1A1, CD200, APOH, CES1, SFTPD, KDM5D, APOC1, EPHX1, NELL2, CHMP2A

Down-regulated or lower (246):
NID1, PRRX1, PLA2G2A, CXCL13, SLC35E3, TMEM176A, HAL, SEL1L3, HSPB8, GFAP, DNAJC12, DNAJA1, ITGB2, NFIB, CDK2AP1, FUT8, ADAT1, PTPRCAP, GSTZ1, ICAM2, IFI6, GPX1, MT3, FAM171A1, OSBPL8,
RCAN1, CANT1, TCIM, DOK5, MT1X, TNFAIP6, GRAMD1C, PDIA4, TMEM106C, NPY, CXCL8, IFI16, TIGAR, ABHD6, ZDHHC11, TMEM176B, ARMCX6, MEOX1, ZIC1, CASP2, ZFAND6, CALCRL, CD36, MT1HL1, GRB10,
CPT1A, TCF7L2, STK17A, AKR1B1, RAB29, KLF10, NXT2, MT1E, BEX3, GSTM3, TBX3, CALHM2, KLHL21, MMP3, KRT81, WASHC4, ASPN, CHI3L1, TESC, RAB1A, PLTP, PRSS3, LAMC2, PDGFRA, TRAF3,
APLNR, CALR, PXDN, FABP5, FHOD1, DAB2, CRYAB, TSPAN8, SIK1, RHOF, NDRG1, ALOX5AP, MSX1, PIEZO1, CPA3, PLSCR3, DLK1, SDC2, IL32, DNAJC10, CD320, REG1A, MARCKSL1, DICER1, CXCL14,
SST, ATP8B1, SWAP70, GGH, APLP1, MT1M, FST, CD40, CPB1, CCL2, PTGER4, IGFBP5, RASGRP3, LGALS1, CLU, COL9A3, MAP7, HSPA8, TTC28, PALLD, REG1B, LUM, HLA-DRA, SPOCK2, ADRA2A,
STEAP1, CDKN1C, SLC75A1, AOC1, FCGBP, CYBA, GCA, PFKL, ARHGAP29, LY96, AGTR1, MCAM, PHTF2, SPINK1, WBP1L, CXCL6, EIF5A, MT2A, NUP107, WIPF1, SPP1, TCEAL9, ETS2, MXRA5, ARFGEF1,
SCRG1, ADIRF, NDUFB2, PLIN2, SRGN, FSCN1, NPTX2, PDGFD, PBLD, SLN, TLR4, OSTF1, COL2A1, CLTB, CYB561, IFNGR1, CCNB2, CASP7, ANXA10, BGN, AHSA1, RRAS2, TNC, EFNB2, MT1H,
CLCA1, DEFA5, TOX, FABP4, P4HTM, CXCL1, CYBB, ADAM28, PTPRN2, HSPA2, SPON2, STAB1, HOXD1, GOLM1, MT1G, GPNMB, CHIC2, HLA-DPA1, KCTD12, LAPTM5, STIMATE, CPE, PPP1R16B, NNMT, NFATC4,
NTRK2, GNG11, ITM2C, ADAMDEC1, HSPA6, PRPF4, ALDOB, CAPN6, HSP90AA1, JCHAIN, AKR1B10, SPINK4, ARHGAP17, SERPINH1, MAP3K5, MT1F, HSD11B2, DLG5, FGFR1, NOS3, TBC1D4, GCH1, LDOC1, TCN1, SRP54,
IFRD1, IGFBP2, MUC2, OAS3, HMGCS1, AKTIP, SCG5, PRUNE2, IFI27, LMO2, DHRS7, AIM2, PDE1A, ARL6IP1, REG3A, EIF5, SH3BGR, ELK3, TSPAN13, PCSK1, IFI30
